Gene list: CRCGN017_MCF10A.WT.HP_24H:N02
Species: Homo sapiens
Database: Harmonizome dataset Carcinogenome Chemical Perturbation Carcinogenicity Signatures
Description: azacitidine 32.93 um perturbation at 24 h in MCF10A.WT.HP (Carcinogenome)
Set type: small molecule perturbation
Association: gene-small molecule perturbation associations by differential expression of gene following small molecule perturbation
Measurement: gene expression by L1000 assay

Increased expression (1000):
NFKBIE, PTGS2, ETS1, COL11A1, DYRK3, C5, ARID5B, H2BC21, HTR1E, MAMLD1, FYN, PAF1, GRIN2A, ZSCAN26, CHIC2, ZBTB44, TERT, OPRK1, LIN37, ZNF235, TRIB1, AGPAT4, ERBB4, CIAO3, HMOX1,
ZNF701, MMP2, PCDHB1, GPR176, PSG2, PMAIP1, GRM6, NOPCHAP1, CADM1, CHST5, GPATCH2L, WRNIP1, ANO2, ZNF345, LRRK1, THRB, DGKG, HINFP, RFX3, INSL5, RFPL3, ZNF197, AIPL1, TIMP2, SOX2,
DRD1, COMP, TAS2R3, RGSL1, OR10J1, CBFA2T3, ULBP1, PDE1C, LRIG2, PRSS23, APOBR, ODAD2, KDM6B, PYHIN1, TCEANC2, ARHGEF2, DFFA, HLX, PLA2G15, H2BC3, KCNA5, ZNF426, ZNF154, NHLH1, ADAMTS6,
NTF3, DRP2, DNAI4, TAS2R16, SCN3B, ADAM21, TBX19, INHBC, DUSP14, ZNF682, PRH1-TAS2R14, TCEA2, PARP11, FAABTP, CDH12, LRCH1, PMM2, TAAR2, DIPK2B, TMEM242, COLEC10, ZNF202, OR10H3, TEX14, RNF2,
COL5A3, SLC30A3, ASCL3, KCNA1, TEC, SIGLEC6, UBQLN2, OLFML2A, PCDHB8, RBM41, KIF26B, OR12D2, PTCD2, SEC14L5, MS4A12, ZNF268, CIBAR1, ZNF654, CSPP1, HSPBAP1, TREML2, ASXL3, ZNF507, SLC30A4, TMEM143,
CUX2, ZNF222, JCAD, ENTREP2, GRIN2B, FHL2, CAPN9, ZC2HC1A, RELB, OSGIN2, TAS2R13, DHRS2, NHERF4, TRIM45, RAB6B, ZNF136, LHX3, CCDC30, KCNJ4, TAS2R8, DGKI, CETN1, E2F2, GPATCH1, OR7C2,
WASHC5, BEST2, NOTCH1, GPR21, KIAA0319, FCHO1, AJAP1, SYN2, H2BC17, PEX5L, ABL2, EPS15L1, MED9, SLC27A6, ZNF506, TM6SF1, PCDHGA9, NIPSNAP3B, PTGIR, ZNF835, PHAF1, CA5B, KCNJ10, LATS1, NOX1,
THSD4, PPP1R13B, EGF, GTF2IRD2B, DNM1, TAS2R4, ZFR2, RASL10A, FGFR4, RMC1, PSG5, CNKSR2, PDE6B, TMPRSS5, SOX3, DUSP8, KIF13A, KHDRBS2, FAM246A, MXRA5, FCHSD2, ARHGAP24, CCDC82, GPR50, TNFRSF11A,
PSG6, KRT38, PSG3, DOC2A, MAGEA8, DCAF13, NEUROD2, FOXE3, EPB41L5, RPA4, RRH, PTPN1, ALAS1, FRMPD1, C3AR1, KCNC3, TGIF2, ZNF548, NMBR, CREB1, CLDN8, GNAT2, ACKR3, TRPV5, CACNG3,
ADCYAP1, ARL4C, OR2W1, GOLGA6B, SULF1, CCR9, SCN8A, IL22, TRIM13, SYT13, TAS2R7, IFT22, OR2B2, PDE1B, PLEKHO2, KDM7A, P2RY4, NALF1, CDADC1, FN3K, PPP1R14D, ZNF804A, OR52A1, DLGAP2, CSRNP2,
PMFBP1, TRHR, GNG13, ADAMTS2, THUMPD2, OR5I1, PRKCE, LUZP4, TGFB3, CTAGE1, CRB1, COQ8B, MYLK, GRM3, TULP2, FGF5, KCNB1, GPR63, TCP10L, SCIN, TTPA, NHLRC1, SLC20A2, PPEF1, ADTRP,
PFKFB2, SYNPO2, IKZF3, ABCA1, ZKSCAN3, SLC28A3, HTR2C, IQSEC2, IL1RAPL2, PGPEP1, MYNN, TAC3, SP4, SMG1, ZNF93, ZNF493, DNAH17, ELMO1, GAS6, MOCS1, LRRC32, CABP5, GJB4, ZNF26, KIF5A,
TMC7, GLT8D2, LOC107985101, R3HCC1L, PHKG2, TLL2, MMP27, GRM5, TNFRSF10D, ZNF764, TREM2, KRT83, HTR2A, GABRA4, AIRIM, DDX10, ZNF225, WIF1, SV2C, ZNF665, MAU2, SPAM1, ZNF221, ZNF141, FBXO42,
AGRP, DCX, TSHB, TTBK2, ZNF667, TERF2, TSNAXIP1, FCGR1A, KCNAB3, ZNF343, PODNL1, DGKB, ADAM11, KCNJ9, RNF25, EIF2B4, KCNV1, TNFSF18, STK38L, JHY, HAO1, EXO5, AP4E1, PTK2B, G6PC2,
MDM2, PTPRU, OR2H1, H2AJ, HTR3B, ITIH4, SH2D2A, LRCH3, RASGRF1, ZNF287, TBCEL, PDE12, CHRNB3, SCAI, SPIN2A, IFNA7, RAP1GAP, KLC3, KIAA1614, NECAB2, PTPN7, GALR3, MAGEL2, IKBKB, DNAH2,
ZNF549, PKDREJ, ZNF350, FRY, COL5A2, SPATA7, CEP41, TLR7, EMILIN2, TAS2R9, SYNDIG1, ZNF440, DENND5B, ZNF180, H1-0, SPANXB1, DOP1B, PIP5K1C, ANKRD44, SCN4A, ADGRG3, CALCR, MKS1, RPGRIP1, CSF2,
CFAP44, CAPN11, KALRN, IFT74, RUNX1T1, IL5RA, ZNF79, PACC1, ANKRD11, OR7A17, MRPS18C, SLC7A2, IFNA5, VN1R1, BTG4, USP27X, IL9R, IFNW1, HRK, NXPE4, DBF4B, MYF5, OR2B6, GNRHR, ZC4H2,
ZNF550, DENND4A, CRX, ETV3, FSHR, MC5R, CEBPG, OCM2, LYZL6, OR1E1, GFPT2, PLSCR2, TBX6, WDR7, ZSCAN9, EFR3B, OR2S2, B3GALT5, LALBA, GPR15, TRIM36, MAPK10, NXF3, NECTIN3, PRAMEF10,
CBL, TBR1, ATAD2B, ADAM30, OPN1SW, BUB1B, TESK1, CACNA1C, ALPK3, CHRNA1, AKAP5, ZNF254, SAGE1, GRM8, ZNF223, THPO, TTC21B, TAF1B, IL24, OR1D2, PRKG1, AOC2, ZNF85, EFCAB6, OR12D3,
ARID3A, SPICE1, ZNF675, SLITRK2, GRPR, INKA2, PIK3C3, RAB21, PSME3IP1, ATF7, KLHL9, CACNA2D2, FGF23, EPHB1, SUPT3H, SEMA5A, SRGAP2, VPS11, PIGU, OR1E2, LAIR1, ROBO3, OR2C1, GP6, STON1,
TEP1, TRPC6, GPRC5D, COL8A2, B3GALT2, MED31, AGTR2, ENTPD5, TMEM156, SPATA17, ZNF586, RFPL2, ARHGEF38, CA4, IFNA10, MKRN3, KATNIP, SLC66A3, GABRG3, ITIH1, GTPBP2, CLTCL1, TAS2R10, IFNA21, PTPRR,
ADCYAP1R1, BTNL2, B3GALT1, SYN3, ARMCX5-GPRASP2, CNMD, H2BC11, TLN2, EFNB3, KIR3DL1, MTM1, CHRNA10, ZNF613, BACE1, WNT3, KIR2DL4, GRIK4, KANSL1L, NME8, SLC25A30, ANKS1B, VAMP1, MC4R, PROP1, ZIC3,
ARHGAP44, UNC5C, ZNF816, KCNN3, CYSLTR2, IFNA16, GPLD1, KRT32, MYO15A, SARS1, WNT2, ASB1, N4BP3, POLR3C, PIK3R5, FST, UNC13A, ZMAT4, CLN8, NSUN7, GNGT2, SNX13, EFHD1, TEX15, LNPEP,
CA7, KIR2DS4, PPP2R5E, OR7A5, DIRAS2, CHRM2, MAN2C1, ADAM18, OR3A3, SLC6A5, TES, ZNF696, IMPG2, SPMAP2, PHTF1, TENT4A, ZBTB39, IQSEC3, NOX3, ZFP2, CD200, PRDM11, SPATA2L, RCBTB2, TEX13B,
MAP7D3, AP1G1, PAX8, MYL9, TRHDE, CACNG2, AMPH, DAO, GPER1, ZBTB43, CNTNAP3B, RDH8, CDH20, LONRF3, ANKRD37, ZNF257, INHBE, IFT54, KRTAP9-9, ITSN2, ANGPTL2, GSDMB, SNX7, ZNF331, NRXN3,
CDPF1, GHRHR, TRIM52, SPSB1, HYOU1, FEZF2, FXYD7, VTCN1, MAGIX, AMELY, UBQLN3, CREB5, SPRYD7, PAX4, ZNF589, TRPM6, HS3ST2, PURG, CPLANE1, SLC8A2, IL26, PLGLB2, IL25, NRDE2, PLA2G2F,
CEP164, RHBDF1, KCNA4, CTXND1, SH3BP5, PHF20L1, ZNF362, ALX3, GAB2, HS3ST3B1, MGAM2, MS4A5, JRKL, FAM204A, CYP26A1, CUEDC1, ACRV1, ADAM2, FETUB, CNTN2, NCR2, ICAM5, PTPN22, PDE6H, KLF8,
CNKSR3, RNF17, ATP1B2, CHODL, FRMPD4, CAMKV, CAB39L, HSD17B6, IGFBP3, ZNF492, PTPRD, KLHL1, GLI2, SHC3, RGS17, SIRT4, HCN4, USH2A, SLC6A9, ZNF778, SOX17, GFOD1, ADCY10, CDH9, IKZF2,
IFNA2, PHLPP2, NTNG2, EGFL6, RASL11B, ERV3-1-ZNF117, LRRN2, ZNF471, MTMR10, KIT, GPR75, GRB10, KRT12, SUSD4, PCDHA6, KLF7, ZIC4, DOK5, ADAM20, PDYN, TEK, SLC5A7, ALMS1, CYLC2, C6orf89,
LEFTY1, ANKRD34C, ACVRL1, TMLHE, KMT2D, ERN1, SORCS3, CHD6, NPVF, DRD5, MSH4, SCN9A, TRIM10, LGALS13, ZEB1, CMKLR2, MYO3A, PLPPR4, NPHP1, ARHGAP25, ST3GAL2, ACKR2, RAD52, CACNB4, NPFF,
IFNAR1, USP29, SLC22A13, SLC4A8, CASP10, TMEM8B, NR2E3, ZNF415, TJAP1, RIPK1, C8G, H2BC15, FSCN3, GABRA3, STRN, PRDM14, CAMTA2, PCDHGA8, TRIM46, INHBA, TRIM23, GDAP2, MCHR1, TAPT1, GJA9,
AVPR1B, NOTCH4, SUPT7L, TAF2, VPS13B, GCM2, DNAJA4, NPTX1, CFAP43, GH2, ANGPT2, CLCN4, CRHR2, A4GNT, AFAP1, KIF1A, ZNF529, MC3R, POU6F2, ATG10, HRH4, PCDH11X, ACTR8, BRD4, ZNF557,
BCL2, GNGT1, DMD, ENTREP1, BMP10, HOXC5, TNN, SLC1A7, MEF2C, GNRH1, FOLH1, NPY2R, ZBTB10, DUSP11, FLRT1, SSTR1, CLDN14, PLA2R1, NFATC4, APOE, C5AR2, TMEM35A, GFM1, PPP1R9A, MTNR1A,
HPCAL4, HESX1, DRD3, ALK, KLRC4, STON1-GTF2A1L, STUM, CLCN6, SLC5A2, NIT1, KRT37, TET3, DNMT3A, OR1A2, IRF9, PRR36, CCDC121, SRY, LCOR, CYSLTR1, CERK, TUBA8, CDC14A, PRDM2, MROH9,
ZNF668, CCDC144A, SOX5, WNT1, ELAVL2, INSR, ROCK2, OR1A1, LY6H, KCTD20, EMC10, KCNJ14, COL9A2, PREX2, CRLF2, TTC17, LHCGR, TBX5, POU1F1, AQP8, MASP1, IFFO1, SPACA1, LINC02854, ARC,
TACR3, NXPH4, SLC2A4, ENTPD1, CUL3, KIR3DL3, CRYGA, GCC1, RCVRN, EMSY, TSBP1, EMX1, IFNA6, EDA2R, FKRP, LMX1B, ERG, RDH16, KLHL35, MIMS2, HYDIN, ZNF623, ZFP91, ALOXE3, HDAC9,
SCN11A, ZNF585B, ARHGAP45, GAN, KIAA0408, GABRA5, SYCP1, TRIM49B, DNAI7, MC2R, SOX14, RGPD1, CHRFAM7A, BMP15, METTL2A, PLEKHO1, EBLN2, SLC38A7, STXBP5L, OR2J3, SGCD, GFI1, ARPIN-AP3S2, SLC8A1, RPE65,
RAPSN, TEX12, MYO16, PSG11, GH1, HID1, BRINP1, GSG1, C2CD3, KCTD13, KIF24, PPFIA2, ZNF34, OR7E24, TMEM39A, IGF2BP2, RSF1, STK10, GABBR2, OPN1MW3, TRAF6, GDPD3, SLC35E3, NRXN2, GPR19,
KDM4D, GON4L, CDIP1, NDUFAF5, POU4F2, NR5A1, CEACAM4, ONECUT1, SYNGR4, SLITRK3, KCNQ3, RFX4, LMAN1L, UBE2L6, NCAM1, FBXW10B, FAM135A, TANC2, TIGD6, DAB2, RFPL1, NEUROG3, SLC6A16, MSI1, PSORS1C1,
GK2, GUCY2F, RUNX1, SLC5A4, ACR, DNAJC28, GABRQ, GPR85, PALM, RIPPLY3, TLR5, BRD9, ARSA, NEK1, TBX1, RECK, ZNF3, PTH2R, PTPN21, MYBPH, KIF17, HECW1, SIK2, TTC22, MTMR7

Decreased expression (1000):
CRTAP, PSMG1, MRPL12, UQCR10, PLK1, UBE2C, FABP5, PCBD1, AKT1, MSMO1, OAT, C1QBP, SDHB, TIMM9, CDC20, YME1L1, CCNB2, LDHD, PSME1, KIF20A, DCK, PGM1, MRPS2, ADI1, POLE2,
PCNA, CDK1, IARS2, STMN1, HSPA8, RPN1, CCNA2, MRPS16, KIF14, HDAC2, CD81, NIPSNAP1, CCT7, PLS1, AMDHD2, SLC25A46, CDK7, PYGL, CDC25B, SH3D19, TMEM109, SLIRP, SKIC8, EBNA1BP2, PARP1,
IDI1, TSPAN3, BLVRA, SKP1, SKIC2, PCCB, EZH2, ANXA2, LSM3, PGRMC1, SSBP1, GTF2A2, CDC123, NPC2, CNDP2, UBE3C, BACE2, LBR, DSG2, LSM2, ANXA7, TOP2A, MYC, CNIH1, PGAM4,
LYPLA1, NHP2, MPZL1, DLGAP5, HSPB1, PAFAH1B3, ATP5F1C, JPT1, CDK4, TACC3, NME4, ARFIP2, GLOD4, PSMB8, PRCP, FDFT1, PMPCA, TMCO1, UBE2M, DDIT4, LRPAP1, ATP5PF, RUVBL1, MDH1, HMMR,
STUB1, MAPK13, PPA2, VDAC1, VRK1, ENOPH1, COMMD3-BMI1, B4GAT1, UBR7, RPA3, CCT4, DHRS7, PBK, CRYZ, DNM1L, RPL27A, ASAH1, TOMM6, COX7A2, PFKP, RWDD1, PSMA3, THAP11, ILK, HLTF,
CREG1, SEMA4D, SUV39H1, BAG3, MRPL17, DUS1L, GMPPB, POLR2F, CHCHD3, CHEK2, NIT2, NDUFA1, BIRC5, GTF2E2, CD320, HNRNPF, RPS13, CDKN3, RPS17, PRDX4, AKR7A2, MRPL3, RPL30, CTSL, TAC4,
PRPF18, MAD2L1, RPS18, RPLP1, GALE, SEC13, RPL41, RPL7A, GLB1, RPL23A, MLLT11, RPS23, RPS6, RBBP4, RPS27, RPS10, GCSH, SNRPG, FKBP3, RPS15, SRSF9, NEDD8, MRPL19, PDSS1, RPS3A,
PUF60, PRPS2, HSPA14, SEC61A1, BASP1, ECI2, ETFB, RPL32, NCOA4, KDM1A, LDHB, VIM, POTEF, SNRPD3, RPL36AL, BST2, CCL21, COMMD1, RPLP0, NNT, ECD, TM9SF2, POLR1A, UQCRQ, ATP5IF1,
CHAF1B, ITGB3BP, CASP7, HOXA5, MNAT1, DCTN3, OXSM, TMX1, UBE2E1, NUP54, SSR2, COQ3, RPL39L, SPCS1, RPL13A, CNPY2, HNRNPA2B1, RPL19, SELENOT, RPL39, TBP, EEF1A1, CDC45, RPS12, PROCR,
RBBP7, PDK4, RTCB, HSPE1, ANP32E, TRIM28, RPS24, CKAP5, SIGMAR1, INPP1, ALDH9A1, TTK, ANO10, EVL, CKS1B, MRPS33, LSM4, MRPS7, RPL21, BZW2, CCNI, NDUFB1, COMMD3, ACTG1, GPS1,
CBX3, ALDOC, RPS4X, CENPA, POLR2K, RNPEP, PPP1R14B, PPP1CA, NUP205, RPS15A, IMPDH2, MGST2, WDR12, RUVBL2, RRAGA, PTOV1, PIGH, MRPL42, GRSF1, CDCA3, IFITM2, TDP1, SLC27A5, RPS29, SNUPN,
RPL27, CLTC, ARL6IP5, MED28, EIF3I, ASF1B, LAGE3, MCM10, RARRES1, VKORC1, CCNC, TUFM, BUD23, NDUFA3, PPIA, DMAC2L, ATP1A4, GYS1, TSPAN13, MRPL58, RPL9, XPO1, MRPL33, ATP5MJ, PRDX1,
PSMB4, ACY1, KIAA0586, HAUS4, MRPL23, NDUFB6, CRYL1, SF3A1, SLC25A5, ATP5F1A, CNOT7, INPP4B, PARP4, CDCA4, DDX46, KRT10, NUP85, S100A4, ABCE1, SSR1, INSIG1, TSNAX, SERPINB6, TUBA1B, UQCRC1,
TSPYL1, TP53RK, C2CD5, ECHS1, DCTN6, C1GALT1C1, PPA1, PIR, HSPD1, DEPDC1, PCDHB16, GTPBP8, CBR3, LDHA, IMPA2, PEBP1, RDH11, AP2M1, IDE, TATDN2, HMGN1, SNX17, TCOF1, NDC1, LYSET,
TGFBR2, SNRPF, RAI1, GDI2, CKS2, PSMG2, IPO7, POLR2I, GNB2, ANP32B, CCNG1, H2AZ1, UBB, HARS1, NPR2, COX17, ADSL, PSMD8, TRAPPC3, RPS11, SNX3, COQ2, PHB1, BMS1, FOXO4,
HYAL2, PPIH, APOO, RPL12, PPP1CC, ITGB6, QDPR, ATP5MC1, KIF5B, SDHC, MRPS15, LRP10, UROS, APEH, SSNA1, PRMT1, CHMP7, VAT1, HMG20B, BDH1, TPX2, DAG1, PDCD6IP, CD58, TFB2M,
AKR1B1, TFB1M, GPD1L, JTB, CAPRIN1, YTHDF2, CUEDC2, MRPL16, RPP38, RPL7, RPS19, SPG21, DCPS, PNKP, MAPKAPK3, PSMA4, TBC1D4, TRIP13, ELOVL6, DCTD, B2M, MCM3, URM1, NELFB, ATP5MC3,
ARL5A, NDUFB11, NUTF2, CSE1L, UQCRC2, POLR2H, TMEM147, RTRAF, RACGAP1, TPT1, CYB5A, TUBA1C, PTMA, RPL34, PTPN3, TMEM243, TMEM14B, PES1, RPS2, UBE2S, NDUFB3, TUBG1, LOC124908558, PTGES3, STOML2,
COASY, MYCBP, SEPHS1, PABPC1, HAX1, SRMS, TOP2B, PHF11, ALDH18A1, GRPEL1, NDUFS1, PTER, CAPZA2, HMGCS1, NCBP2, RFK, POMP, EAPP, BLMH, LSM6, ZNF32, HINT1, CIB1, RPS16, OLA1,
RBM14-RBM4, SAMM50, MGST3, BTN3A2, EDF1, GAPDH, NDUFB2, SUPT16H, TOMM22, SARAF, POLR3K, FKBP14, GDE1, SNRPE, LDLRAP1, ACLY, LOC128966597, OXA1L, ESD, GALNT11, CLPP, MTPAP, EIF3B, ALG5, YWHAQ,
CST3, HPRT1, SNRNP25, CD59, HSD17B10, TSEN2, TIMM13, RPL37, COXFA4, COX5A, RCC1L, NSA2, CAMLG, ATP1B1, MEMO1, GLRX, ARL6IP4, MCUB, PDCD2, BNIP3, GTF3A, PRC1, RPS27A, TSKU, RPS26,
CLTA, RSAD1, RNF4, HDDC2, NMI, CHPT1, ANXA3, LY6E, LAP3, POLA2, MCM5, ICAM3, RSL24D1, PPIE, HEATR1, NUP43, DHPS, SELL, TMED3, GOLGA4, NUP210, PFN1, NDUFC1, COPZ1, ENDOG,
WDR83OS, ACYP1, ENTREP3, TJP2, PTDSS1, HJURP, RPN2, CS, CENPS-CORT, CTR9, NIPSNAP2, CCT3, TLCD3A, SUCLG2, DHRS11, SNRPA, PEF1, RPS21, IBTK, TMED10, PSMD10, PPP2R2A, GPX3, EMC7, ATOX1,
GLRX5, TSPAN14, PSMD3, SLC27A2, SCML1, FXYD2, RPS8, DYNLRB1, GFUS, SPDL1, USO1, MELK, MRPS18B, ABCF3, S100A2, MCUR1, DBF4, SORD, DCLRE1A, GSTP1, ATP6V0E2, IPO4, NCAPG2, CENPB, SLC25A3,
USF2, SPPL2A, GMDS, FXN, PARP2, ZBTB11, ODAM, SMC4, MRPL9, HSP90AA1, CR2, SAR1B, TUBA1A, MRPL34, NCK2, FUCA1, JADE1, COX8A, TBC1D8, CHL1, SET, ZNHIT3, RPP30, CCND3, RPH3AL,
SRP9, THOC7, MCTS1, DYNLL1, ALDH3A1, DOLK, CCDC59, PAXIP1, RPL3, GNPDA1, GTF2H5, RYK, ATG3, DES, SMARCD2, SNRPB, GTPBP6, MLEC, UGCG, KIF23, TMED2, DNAJC1, APRT, MARCKSL1, RHEB,
GSTO1, MOAP1, MKRN2, SLC22A5, METTL9, GIPC1, PXMP2, TECR, LAMC1, SS18L2, ANXA5, RPL4, FXYD5, HTATIP2, MINDY1, OGFRL1, PDCD10, PIMREG, ATP5MF, SOD1, HDAC1, BZW1, CSK, MAK16, PCYT2,
UQCRFS1, MVP, AHSA1, ARPC1A, IMPDH1, GET3, PROS1, DNAAF2, HOXC6, MTCH2, ANAPC5, CLPB, RETSAT, TMEM14A, MED4, DEXI, SULT2B1, CCT6A, NT5DC2, SLC39A4, CEP55, CENPX, SCGB1D1, ARPC5, TBCA,
VCP, EIF4B, DDX54, GYG1, SAP30, RPL14, RPL26L1, BCL11B, POLR3D, CYCS, IDH3A, ARPC1B, UBL5, EMID1, SNX6, NFKBIA, VBP1, PPP2R1A, LPGAT1, UBP1, PSME2, LAMTOR3, CDK2AP1, SLC41A3, CSTF3,
ABT1, CMC2, IL18, CTSH, PGK1, TOMM20, SEC11A, HMGB1, RGS2, IFITM3, TMSB4X, AURKA, CCR7, DDX1, MAP3K4, CTSC, PRMT5, RPS7, PPP1R26, FLNA, TRIP6, PDHB, PPM1G, RHOA, CDC42EP4,
SLURP1, PEPD, POLA1, SLC9B2, DTYMK, HIGD1A, CTDNEP1, GINS2, CKAP2, ARID4B, G3BP2, FAM216A, DHCR7, COPB1, FSTL3, ATP6V1G1, PSMB6, LTF, SELENOF, POLR2L, MIA, ISOC2, CAVIN2, SNRPC, SRPRB,
DERA, IGBP1, PDCD5, RAD23B, NOLC1, MTIF2, UBXN8, CHCHD2, NEK7, THYN1, HMGB2, CMTM6, FXR2, MAGED1, SNRPD2, GEMIN4, XPO6, PSMA6, GSTK1, RPL11, DHX15, H3-3A, WTAP, FZD7, MAPKAP1,
NPM3, CD151, ZNF106, GOLT1B, LMBRD1, ACP6, NDUFB5, ATP5PO, HADH, EIF1B, TOM1L1, PIK3C2A, NPY, AFG3L2, SERBP1, ARL10, EXO1, HLA-DRB4, ARL6IP1, CCL19, HACD2, BUB3, PITRM1, DNPH1, ACSL1,
MRS2, LOC112694756, ATP1B3, YIF1A, TRIP10, BOLA2B, KDELR2, PMF1-BGLAP, RHOT1, RPL17-C18orf32, ATP5F1D, KRT14, TARBP1, COMMD9, CMPK1, YBX1, PIK3R1, UBC, EIF4H, IGFLR1, NPLOC4, TIPIN, TGFBI, TRMT112, TSPO,
GSR, COMMD8, ANAPC1, ATP6V0E1, ANKRD17, GNAI2, SF3B5, COX5B, COX6B1, EMC8, AGPAT1, CCNF, COX7C, ATP5F1E, GALNT12, GNG12, PIK3R4, SEPTIN9, CYTL1, HSD17B12, VTA1, ACAA1, RAB5IF, TRPC4AP, DLGAP3,
SPTLC1, RPL36, VPS26A, ANAPC15, UBAC1, ASB9, ACSF2, PCBP4, MKI67, PRPF8, HSPA4L, GMPR2, MRPL46, MZT2B, SERPINE2, TUBB, PCDHB11, TM4SF1, MYDGF, TMEM126B, MTMR4, ATP6V0B, RPL18, SEC23IP, CD44,
SAC3D1, ITPR3, PM20D1, MPC1, ARHGAP19, RCC1, RFC2, PPP6C, RAB11A, NPY1R, UNC93B1, ERO1A, NHERF1, ST20-MTHFS, SMARCE1, GET1, RPL38, RXYLT1, HNRNPR, CAPNS1, CARMIL1, TRIM44, TRIM32, COPS4, SLC39A1,
FARS2, PSMB5, GHITM, THEM6, HNRNPDL, IARS1, PTCD3, NME2, STX10, HOXA10, SEC23A, RMI1, UCK2, PEX3, CBR1, SNRPA1, DEK, CPVL, RPL22, PTGES, ITPRID2, G3BP1, UBA3, BCLAF1, MAP3K6,
G6PC3, NEK2, GNG10, DDB1, IVL, STOM, NME1, AIMP1, UBL4A, SIVA1, PSMD14, PFKM, AQP3, FLOT2, FASTKD3, NDUFA8, RAB4A, SRSF2, EXOSC9, TMPO, POP5, STK26, CENPN, COX7B, CASC3,
TMEM187, TSC22D4, NDUFA7, SOAT1, SEPTIN8, MAT2B, RNASEH2A, RRM1, BRD3, MRPS30, POLD1, BAG2, IFRD2, CD164, RAN, S100A3, LAPTM4B, PLOD1, WDR1, GGH, MYL12B, DDOST, DAZAP1, TNS2, EIF4EBP1
